1-Naphthyl Isothiocyanate-30 mg/kg in Corn Oil-Rat-Liver-1d
Rattus norvegicus, Enrichr library DrugMatrix

Set type: genes differentially expressed in rat or human cells and tissues after a compound
Resource: https://ntp.niehs.nih.gov/drugmatrix/

Up-regulated or higher (283):
Dnajc3, Akap4, RGD1565157, Rsl1d1, Rrp7a, Ang, Eif2s1, Folr1, Nme2, Slc3a2, Pkd2, Gnpnat1, Use1, Timm23, Sod1, Ctsl, Myd88, Baat, Orm1, Atp1a3, Pxmp2, Fam107a, Icam1, Peli1, Dnase1l3,
Atp5f1c, Chchd3, Slc7a12, Irak1, Adra1b, Nr0b2, Papss1, Eif2s2, Scn4a, Psma5, Scp2, Mgat2, Cyp2c22, Olig1, Slc28a1, S100a4, Mbd3, Pld2, Perp, Cyp2c6, Spp2, Pola2, Dusp11, Pdia3, Insig2,
Ces1c, Sptbn1, Smim7, Adam15, Myo9a, Ldhal1, Kcna2, Sec11a, Kdelr2, Abcb6, Septin5, Ccng1, Retsat, Mgat3, Dusp2, Fam111a, Akr7a3, Churc1, Ugt2b15, Atp5pb, Adam10, Cdh1, Agxt2, Vamp4, Mrpl17,
Serf2, Tln2, Tnfrsf11b, Foxa3, RGD1564906, Hnrnpk, Slk, Emc10, Psmc1, Muc17, Mrps35, Sub1, Tspan12, Rab38, Cltc, ARD1, Usp2, Tm4sf4, Cdo1, Slc10a1, Setd1a, B3gnt7, Sdcbp, Cyp1a1, Eef1b2,
Ddx24, C4bpb, Cxcl1, Asic3, Ap2m1, Rbbp7, Prdx1, Psmb3, Katnbl1, Uqcrh, Abtb2, P4hb, Abhd2, Shmt2, Herpud1, Stat3, Gsta2, Pgs1, Il1rap, Urod, Vtn, Mtarc2, Adora3, Rps6, Prpsap2,
Serping1, Cavin3, Enc1, Rpl10, Upb1, Hspa8, Rps17, Crmp1, Rab11a, Pdia4, Mbl1, Pls3, Sec22b, Acaa2, Ppm1f, Lage3, Prodh2, Cp, Ibsp, Marchf9, Gdi2, Gatad2b, Cisd1, Mmp2, Lypla2,
Ppp4r3a, Psma6, Nqo1, Apcs, Rab5if, Sult1e1, Ivns1abp, Gldc, Gzma, Rbis, Asxl1, Sars1, Pgap6, C9h2orf69, Slc4a1, Barhl1, Eci3, Cyp1a2, Gpha2, Echs1, A2m, Rgs7, Spcs3, Rps19, Yars1,
Slc16a1, Mgst1, Prap1, Nptxr, Cops4, Tacr1, Vdr, Gk, Odc1, Atp5po, Uso1, Vmp1, Itih3, Serpina3n, Havcr1, Emc3, Vipr1, Txn1, Vps51, Cyp2c11, Pcna, Jtb, Rack1, Mtus1, SULT1C1,
Dapk1, Xdh, Cyb5a, Itpa, Glod5, Fgb, Comt, Smad5, Cyp1b1, Acadl, Pip5k1c, Ccl22, Stradb, Rai14, Trnt1, Sult1a1, Mapk14, Serpina10, Flna, Rhoc, Pgam1, Ebf1, Ssr3, Cxcl16, Psma2,
Tmed9, Rab17, Nradd, Cept1, Tnf, Sec23b, Sstr2, Dstn, Rps3a, Alpk3, Adtrp, Anapc2, Tcp1, Ptpn7, Sult2a1, Shfl, Ceacam9, Mrps5, Calm2, Pkn3, Ghdc, Cd14, Apoa1, Creb1, Pgrmc1,
C5h1orf210, Gorasp1, Rpsa, Sh2b1, Vps33b, Creld2, Trir, Tmed2, Inhbe, Inpp5b, Psmb10, Ctsh, Banf1, Gc, Ldha, Fabp7, Spon2, LOC690257, Hmgn1, Zranb3, Capn15, Capn9, Faap24, Hmga2, Pacc1,
Leng9, Osgin1, Serpini2, Marf1, Nit2, Tarbp2, Yipf5, Rbm25l1

Down-regulated or lower (317):
Rpl23, Marchf6, Apoa5, Ca3, Pck1, Dpys, Gnb1, Carhsp1, Nipsnap1, Mif, Dgat2, Erp29, Echdc1, Ndufs7, Acsl4, UGT1A6, Abcc6, Cmbl, Abhd14b, Secisbp2l, RT1-Da, Pebp1, Sephs2, Rpl10a, Pigl,
Serpina3c, Abi1, Nme3, Grhpr, Pmvk, Gck, Rnase4, Cideb, Ces1e, Mst1, Kdelr1, Acox2, Pigr, Txnip, Snrnp25, Fcna, Nfib, Fbxo9, Ankrd13c, Snx2, Ephx2, Mdh2, Cdc42, Hspg2, Slco2b1,
Gstt3, Samm50, Tyrobp, Plpp3, Cyp2a2, C9, Fads1, Col18a1, Mpst, Pgk1, Avpr1a, Sert1, Tmem176a, Arhgef19, Csrp1, Nfe2l2, Slc25a30, Popdc2, Rad23b, Thnsl2, Mpnd, LOC100910973, Tfrc, Ammecr1l, Ebp,
Gbe1, Grpel1, Tst, Mrfap1, Znrf1, C1qc, Cops9, Pah, Zfp36l1, Naxd, Insyn1, Pxmp4, Pabir1, Cpeb4, Cd74, Haao, Acaa1b, Xylb, Reep6, Pgap2, Cyp3a18, Ethe1, Glul, Gstm1, Mvd,
Ahcy, Tmbim6, Chtopl1, Cyp2e1, Mtarc1, Mrps12, HSD3B, Slc22a18, Slc27a2, Oaf, Slc25a25, Khk, Rbp1, Ndufb10, Apoe, Yipf1, Atp5mc2, Dhtkd1, Etfb, Hp, Pts, Usp38, Son, Cul3, Tpt1,
Anp32e, Gabarap, Gnmt, Acadvl, Tmem97, Tmem256, Tram1, Lamtor1, Itih4, Tbca, Tprg1l, Rnls, Hhex, Acly, Atp5f1d, Pnrc1, Itga7, Slc19a2, Phb2, Cd302, Abcb11, G6pc1, Tmem205, Pnp, Ccl6,
Csad, Hpn, Rpl12, Rcl1, Cyp7a1, Pemt, Cxcl12, Clu, Bsg, Alb, Hadh, Hspa5, Sc5d, Stard10, Srsf5, Eif4a1, Rarres2, Serpind1, Furin, Creg1, Hand1, Ddc, Lcat, Aadat, Pgrmc2,
Serpina3m, Glyatl2, Mrps25, Rpl29, C2, Jun, Selenof, Bach1, Coa5, Clpx, Mtch2, Arf5, Stmp1, Azgp1, Amfr, Sparc, Ppp2r1b, Cebpa, Wbp2, Ran, Idi1, Tsku, Fabp1, Prph, Hspe1,
Ftcd, Anpep, Ndufb8, Acsl1, G0s2, Timm8a1, Ntmt1, Rps11, St3gal6, Ndufb11, Cyb5r4, Fh, Proc, Cpt1a, Copb2, Tars1, Ppa1, LOC682398, Ddx6, Ybx1, Pecr, Smpd1, Ltbp4, Eif5, Fmo1,
Ugdh, Cpb2, Bri3, Mrps24, Rfc1, Msrb1, Ubl3, Apoa2, RGD1561181, Oxa1l, RGD1309362, Prelid1, Gckr, Vkorc1, Dhrs3, Copz1, Aldh6a1, Sds, Unc5a, Pon1, Nrep, Fth1, Iah1, Rbm8a, Stac3,
Wdr83os, Ccs, Dcxr, Aldh3a2, Psmb7, Fetub, Atp5mc1, Apoc1, Ppif, Plg, Map2k5, Txndc15, Fbxw5, Fasn, Ugp2, Nsdhl, Wfdc2, Isca2, Cxxc5, Napa, Plekhb1, Dio1, Cyp3a23-3a1, Adh1c, Serp1,
Msmo1, Cyp51, Bkgd, Rida, Tmed7, Acadm, Hacl1, Cdk11bl1, Acss2, Nr1h4, Ppp1r3c, Cyp4f6, Macrod1, Tmem14c, Lhpp, Tuba1b, Guk1, C3, Clk4, Mpdu1, Psmg1, Timm10, Asgr2, Micos10, Tubb4b,
Plbd2, Bckdhb, Acy1, Acp2, LOC302085, C5l1, Rpp14, Hrg, Masp2, Akr1d1, Hsd17b2, Gamt, Tat, RGD1563521, Ndufa3, Slc38a3, Nedd8
